Gene list: MATN3
Species: Homo sapiens
Database: Harmonizome dataset CM4AI KOLF21J CRISPRi Gene Perturbation Atlas
Description: matrilin 3. This gene encodes a member of von Willebrand factor A domain containing protein family. This family of proteins is thought to be involved in the formation of filamentous networks in the extracellular matrices of various tissues. This protein contains two von Willebrand factor A domains; it is present in the cartilage extracellular matrix and has a role in the development and homeostasis of cartilage and bone. Mutations in this gene result in multiple epiphyseal dysplasia. [provided by RefSeq, Jul 2008] (NCBI Entrez Gene Database, 4148)
Set type: gene perturbation
Association: gene-gene perturbation associations by differential expression of gene A following perturbation of gene B
Measurement: gene expression by RNA-seq

Increased expression (257):
KCNIP3, RS1, ITGA10, SUN3, MBOAT4, TEX53, GSG1, CLDN2, PTPN22, FAM90A1, TUBB8, KLHL10, SQOR, NAPSA, SLC17A6, H3C13, SPACA5, SLC11A1, NWD2, GPRASP3, CCN5, LMX1B, MS4A6E, ADGRE3, SLC5A7,
IYD, ROBO4, FBXL8, FGF22, PDE6A, COL19A1, PLVAP, XPNPEP2, SIX3, RNF133, HRH4, CD274, WEE2, CFAP74, SLC46A2, DNASE1L3, CRH, SPDYE11, SDR9C7, PNOC, TREML1, PTK6, ACOT12, ZAP70, CSNK2A3,
OR2AJ1, ABCG4, TRIM74, GFI1, PDIA2, NCF1, GRXCR2, PCDHGB3, APOA2, GABRA6, GYPB, NUGGC, SPACA4, ZNF475, SRPK3, GC, ZNF705D, GATA3, RNF183, TUBA4B, FOXD4L5, TAS1R1, ARHGAP15, SAMD11, ASB9,
IFIT1B, C1QTNF9B, FAM240A, LOC124903372, GLYATL1B, CFAP299, GARIN6, DNAI7, ZAR1, DNAAF1, MLN, APOBEC3A, ALG10B, C7orf57, FCER2, GOLGA6L4, HPR, PCDHA2, ACTL10, LIPC, IZUMO4, OR2A1, CD300E, FAM3D, PTP4A1,
ULBP2, TMEM235, RGS21, ATP2B3, SLC12A3, C1QL3, FAP, APOBEC4, TLR8, NHLRC4, ZIC4, GOLGA7B, ARHGDIB, SPINK9, CTXN3, AICDA, PRSS57, CLEC9A, CSF3R, C9orf57, GSTA2, ABCA13, NTN5, NR5A1, SOSTDC1,
ITPKA, ASAH2, IL17REL, MYF6, KLHL41, C2orf66, OR9A2, BTNL2, APOC4, CLEC4C, HUS1B, DRD2, GP2, C20orf173, RGCC, RFPL1, TRADD, SNTN, NMUR1, LRRC25, GSC2, PITX3, PITX1, OR13G1, MSMP,
RHOJ, PCDHAC1, WNT2, CCDC70, TEX26, BTBD16, GOLGA8R, GOLGA8Q, LRRC24, AQP8, AQP1, CLEC1A, TAF4B, AKR7A3, PADI1, LHX3, POPDC2, SLCO1C1, C4BPA, GPR179, ANGPTL5, RAB22A, TMEM86B, SNX31, TAPBPL,
EEA1, ANKRD26, STPG1, MINDY1, ZNF595, AOAH, CRBN, BMX, SCNN1B, LIPG, ZNF461, CMIP, WFDC3, BSCL2, PFKFB3, LARS2, ALPK1, KLK8, BICD1, LRFN1, RCE1, FASN, LPCAT3, PACSIN2, MANBA,
ZNF528, UPK1B, MT1X, HCRTR1, KLB, LOC390937, DRD3, SRC, RPN2, PAN3, TM9SF4, WWC3, TIMM8A, SMNDC1, ALG1L2, ZNF791, EPSTI1, VCX, MMS19, CCDC180, AEN, ZNF343, RFPL3, MALRD1, RBM19,
CFAP96, LRRIQ1, S100A16, RNF227, PON1, C1orf232, C22orf23, TRIM7, FBXO46, COIL, DHX35, SH2D2A, DDX60L, SCAI, ATN1, ZCCHC14, TRAF7, STK10, TMC7, PRIM2, GRM8, ROGDI, ZNF592, PRODH, CHST4,
NLRP2, KLHL5, PDP2, PEF1, WDR12, NR4A1, DPP6

Decreased expression (109):
CNMD, SLC39A4, LDB3, PRTN3, ALKAL1, CA9, THSD1, PLGLB1, LTBP2, CD48, ALPK2, ADGRG1, SLC16A11, ST18, VWC2L, PCDHA1, IL18R1, SCG2, MOGAT3, FAM221B, CPO, ESPNL, RIBC1, SCUBE2, TPPP2,
GTF2A1L, PPP1R14C, SPATA22, MYOT, ARL6IP1, ZNF296, WNT5A, PIR, HEATR3, AGFG1, GCN1, SNX3, LOC124902694, STAG3, CDC23, ZC2HC1A, FSTL3, FKBP2, IFT70B, KCTD11, ARG2, RPS12, ABCC8, HAPLN3, MATN3,
ESPN, ECT2L, KPNA4, LINGO2, AFG2B, LMBRD1, CLEC2L, CACNB2, TMEM9, VDAC2, DCAF17, RPS2, RPL15, SMIM11, FGF20, TBC1D4, AQP4, KYNU, FZR1, PARVG, TMOD1, RABL6, FOXB1, LMOD1, PHC2,
RANBP6, CTNNAL1, CDH24, CPNE4, TULP3, TAF11, CD200R1L, KCNJ4, ZNF441, FAM209B, TULP1, KIF1C, BARD1, POLR2K, SMYD4, KRTCAP2, CSRP1, VDAC3, ABHD12, BCL11B, FNDC4, NEK1, GAP43, TWF1, AIMP2,
ZNF326, CHCHD10, LRP10, NDE1, RSRP1, KIAA0586, ZNF783, WDR55, ZFYVE21
